Organism: Homo sapiens
Source: Enrichr library LINCS L1000 Chem Pert
Set type: genes differentially expressed after treatment with a drug or compound
Resource: https://clue.io/

Up-regulated or higher (58):
GPX2, NPR3, GMDS, SPINK1, RNF11, PELI1, ACTG2, APOD, PEG10, SELENBP1, FABP1, FGFR4, ATF3, PCOLCE2, SRRM2, AKR1C1, CYP4B1, RBP4, AKR1C2, MAN1A1, RAB11FIP1, TMPRSS3, LITAF, UGCG, RAPGEF2,
PRNP, GDF15, DPT, KRT23, OAT, TUBB2A, ABCD3, FOLR1, VTCN1, ME2, RGS2, ITM2A, GJA1, PAPSS1, GABRP, ZBTB18, HS2ST1, CETN2, RHOQ, PSPH, ZNF586, STOM, KRT14, CDH1, UBQLN2,
YBX3, H1-2, E2F2, PRKAR2B, RAB21, GNAL, A2M, RUBCNL

Down-regulated or lower (44):
- ABCC5 (ATP binding cassette subfamily C member 5)
- ADO (2-aminoethanethiol dioxygenase)
- ANKRD36B (ankyrin repeat domain 36B)
- ANXA6 (annexin A6)
- APPBP2 (amyloid beta precursor protein binding protein 2)
- BMP7 (bone morphogenetic protein 7)
- CCNF (cyclin F)
- CDH11 (cadherin 11)
- CEMIP (cell migration inducing hyaluronidase 1)
- CLU (clusterin)
- CREB1 (cAMP responsive element binding protein 1)
- DUSP4 (dual specificity phosphatase 4)
- EMX2 (empty spiracles homeobox 2)
- FAM3C (FAM3 metabolism regulating signaling molecule C)
- FAP (fibroblast activation protein alpha)
- FBN1 (fibrillin 1)
- IGFBP2 (insulin like growth factor binding protein 2)
- IGHD (immunoglobulin heavy constant delta)
- JADE2 (jade family PHD finger 2)
- KLF9 (KLF transcription factor 9)
- MAP3K5 (mitogen-activated protein kinase kinase kinase 5)
- MAP7 (microtubule associated protein 7)
- MET (MET proto-oncogene, receptor tyrosine kinase)
- NBPF10 (NBPF member 10)
- NMT1 (N-myristoyltransferase 1)
- NT5E (5'-nucleotidase ecto)
- PHLDA1 (pleckstrin homology like domain family A member 1)
- PLPP3 (phospholipid phosphatase 3)
- PRRX1 (paired related homeobox 1)
- PSRC1 (proline and serine rich coiled-coil 1)
- PXDN (peroxidasin)
- RAB31 (RAB31, member RAS oncogene family)
- RHOB (ras homolog family member B)
- RHOBTB3 (Rho related BTB domain containing 3)
- SESN1 (sestrin 1)
- SLC16A3 (solute carrier family 16 member 3)
- SLC1A1 (solute carrier family 1 member 1)
- SLCO4A1 (solute carrier organic anion transporter family member 4A1)
- SULF1 (sulfatase 1)
- TBX2 (T-box transcription factor 2)
- TCF4 (transcription factor 4)
- TMEM204 (transmembrane protein 204)
- WEE1 (WEE1 G2 checkpoint kinase)
- WNT5A (Wnt family member 5A)

Set: LJP006 MDAMB231 3H-BMS-345541-0.37
